Perturb_11356_KD_MAP3K7_SRP310158
Homo sapiens, Harmonizome dataset PerturbAtlas Signatures of Differentially Expressed Genes for Gene Perturbations

KD perturbation targeting MAP3K7 in LNCaP cell line (Study accession: SRP310158) (PerturbAtlas)

Set type: gene perturbation
Association: gene-gene perturbation associations by differential expression of gene A following perturbation of gene B
Measurement: gene expression by RNA-seq

Increased expression (8):
TMEM186, HPS3, PCNX4, CCDC154, SNED1, RIMS1, NOC2L, MPI

Decreased expression (10):
MRNIP, PSMF1, GPS2, H1-4, LOC122455342, NPM1, PTMA, RPS18, ATG7, BEST1
